Organism: Rattus norvegicus
Source: Enrichr library TG GATES 2020
Set type: genes differentially expressed in rat or human cells and tissues after a compound
Resource: https://toxico.nibiohn.go.jp/english/

Genes (53):
- Upb1 (beta-ureidopropionase 1)
- Crem (cAMP responsive element modulator)
- Slc4a4 (solute carrier family 4 member 4)
- Irx1 (iroquois homeobox 1)
- Lrfn1 (leucine rich repeat and fibronectin type III domain containing 1)
- Gpr146 (G protein-coupled receptor 146)
- Aspg (asparaginase)
- Krt6c (keratin 6c)
- Sesn2 (sestrin 2)
- Reep5 (receptor accessory protein 5)
- Ccdc77 (coiled-coil domain containing 77)
- Zfp422 (zinc finger protein 422)
- Lepr (leptin receptor)
- Cops9 (COP9 signalosome subunit 9)
- Pptc7 (protein phosphatase targeting COQ7)
- Ptpdc1 (protein tyrosine phosphatase domain containing 1)
- Akr7a3 (aldo-keto reductase family 7 member A3)
- H6pd (hexose-6-phosphate dehydrogenase (glucose 1-dehydrogenase))
- Ltbp4 (latent transforming growth factor beta binding protein 4)
- Bmpr2 (bone morphogenetic protein receptor type 2)
- Spink1 (serine peptidase inhibitor, Kazal type 1)
- Spin2b (spindlin family member 2B)
- Got1 (glutamic-oxaloacetic transaminase 1)
- Cdh17 (cadherin 17)
- Ndufaf1 (NADH:ubiquinone oxidoreductase complex assembly factor 1)
- Obp3 (alpha-2u globulin PGCL4)
- Sds (serine dehydratase)
- Mafb (MAF bZIP transcription factor B)
- Foxn3 (forkhead box N3)
- Hacl2 (2-hydroxyacyl-CoA lyase 2)
- Pla2g2a (phospholipase A2 group IIA)
- Cdkn2d (cyclin dependent kinase inhibitor 2D)
- Paip1 (poly(A) binding protein interacting protein 1)
- Axin2 (axin 2)
- Tmem97 (transmembrane protein 97)
- Ciroz (ciliated left-right organizer protein containing ZP-N domains)
- Tuba4a (tubulin, alpha 4A)
- Ptk7 (protein tyrosine kinase 7)
- Marveld1 (MARVEL domain containing 1)
- Ugt2b34l1 (UDP glucuronosyltransferase 2 family, polypeptide B34 like 1)
- Creg1 (cellular repressor of E1A-stimulated genes 1)
- Rhoal1 (ras homolog family member A like 1)
- Rit2 (Ras-like without CAAX 2)
- Vps13c (vacuolar protein sorting 13 homolog C)
- Ildr2 (immunoglobulin-like domain containing receptor 2)
- Iars1 (isoleucyl-tRNA synthetase 1)
- Snrnp48 (small nuclear ribonucleoprotein U11/U12 subunit 48)
- Myocd (myocardin)
- Syngr3 (synaptogyrin 3)
- Srsf4 (serine and arginine rich splicing factor 4)
- Slc9a9 (solute carrier family 9 member A9)
- Ginm1 (glycosylated integral membrane protein 1)
- Irf2bp2 (interferon regulatory factor 2 binding protein 2)

Gene list: 28d MFM
